Organism: Homo sapiens
Source: Enrichr library LINCS L1000 Chem Pert
Set type: genes differentially expressed after treatment with a drug or compound
Resource: https://clue.io/

Up-regulated or higher (31):
ARHGAP26, NOP14-AS1, L1CAM, THAP9, NPY, OTOF, LOX, ADCY2, DLEC1, NRF1, CLDN15, NRXN3, SLC27A3, CD33, KIF20A, HBB, QTGAL, BMP3, NPAS2, IFNGR1, F7, CHM, KNG1, ZNF821, ZNF83,
GNAI3, OGFRL1, NR0B1, PYGO1, ITIH4, CYP3A7

Down-regulated or lower (86):
- AASDHPPT (aminoadipate-semialdehyde dehydrogenase-phosphopantetheinyl transferase)
- ABHD2 (abhydrolase domain containing 2, acylglycerol lipase)
- ABLIM1 (actin binding LIM protein 1)
- ADAM22 (ADAM metallopeptidase domain 22)
- ADAM3A (ADAM metallopeptidase domain 3A (pseudogene))
- ADAMTS9 (ADAM metallopeptidase with thrombospondin type 1 motif 9)
- ADCY9 (adenylate cyclase 9)
- ALDH1B1 (aldehyde dehydrogenase 1 family member B1)
- ALMS1 (ALMS1 centrosome and basal body associated protein)
- ANXA11 (annexin A11)
- AP1S1 (adaptor related protein complex 1 subunit sigma 1)
- APEH (acylaminoacyl-peptide hydrolase)
- APMAP (adipocyte plasma membrane associated protein)
- APOOL (apolipoprotein O like)
- ASGR2 (asialoglycoprotein receptor 2)
- ATN1 (atrophin 1)
- ATP9A (ATPase phospholipid transporting 9A)
- ATXN10 (ataxin 10)
- ATXN7L1 (ataxin 7 like 1)
- BAZ1B (bromodomain adjacent to zinc finger domain 1B)
- BNC2 (basonuclin zinc finger protein 2)
- BRWD1 (bromodomain and WD repeat domain containing 1)
- CACNB1 (calcium voltage-gated channel auxiliary subunit beta 1)
- CACYBP (calcyclin binding protein)
- CAPRIN2 (caprin family member 2)
- CAPZA2 (capping actin protein of muscle Z-line subunit alpha 2)
- CCL18 (C-C motif chemokine ligand 18)
- CD163 (CD163 molecule)
- CD320 (CD320 molecule)
- CD8B (CD8 subunit beta)
- CDC14B (cell division cycle 14B)
- CDC27 (cell division cycle 27)
- CDC34 (cell division cycle 34, ubiquitin conjugating enzyme)
- CDKN2AIP (CDKN2A interacting protein)
- CERS4 (ceramide synthase 4)
- CETN3 (centrin 3)
- CHN2 (chimerin 2)
- CIAO3 (cytosolic iron-sulfur assembly component 3)
- CLDN11 (claudin 11)
- CLSTN1 (calsyntenin 1)
- CNNM3 (cyclin and CBS domain divalent metal cation transport mediator 3)
- COASY (Coenzyme A synthase)
- COLGALT2 (collagen beta(1-O)galactosyltransferase 2)
- COQ8A (coenzyme Q8A)
- CREB3L1 (cAMP responsive element binding protein 3 like 1)
- CYP1A1 (cytochrome P450 family 1 subfamily A member 1)
- DDX19A (DEAD-box helicase 19A)
- DEGS1 (delta 4-desaturase, sphingolipid 1)
- DNM1 (dynamin 1)
- DPM2 (dolichyl-phosphate mannosyltransferase subunit 2, regulatory)
- DUSP3 (dual specificity phosphatase 3)
- ENPP1 (ectonucleotide pyrophosphatase/phosphodiesterase 1)
- ERAP1 (endoplasmic reticulum aminopeptidase 1)
- EVL (Enah/Vasp-like)
- GDNF (glial cell derived neurotrophic factor)
- GNAS (GNAS complex locus)
- GOSR1 (golgi SNAP receptor complex member 1)
- GYG2 (glycogenin 2)
- HDC (histidine decarboxylase)
- HLA-DRA (major histocompatibility complex, class II, DR alpha)
- HOXB8 (homeobox B8)
- KRT31 (keratin 31)
- MAOB (monoamine oxidase B)
- METRN (meteorin, glial cell differentiation regulator)
- MRPS16 (mitochondrial ribosomal protein S16)
- MYO1F (myosin IF)
- NUMA1 (nuclear mitotic apparatus protein 1)
- NUP133 (nucleoporin 133)
- ORC1 (origin recognition complex subunit 1)
- PGRMC1 (progesterone receptor membrane component 1)
- PIN1 (peptidylprolyl cis/trans isomerase, NIMA-interacting 1)
- POLD4 (DNA polymerase delta 4, accessory subunit)
- QTMAN (queuosine-tRNA mannosyltransferase)
- RAB21 (RAB21, member RAS oncogene family)
- RAI14 (retinoic acid induced 14)
- SLC25A14 (solute carrier family 25 member 14)
- STAT5B (signal transducer and activator of transcription 5B)
- TAPBPL (TAP binding protein like)
- TBC1D9 (TBC1 domain family member 9)
- TDP2 (tyrosyl-DNA phosphodiesterase 2)
- TICAM1 (TIR domain containing adaptor molecule 1)
- TMEM230 (transmembrane protein 230)
- TPD52L2 (TPD52 like 2)
- YKT6 (YKT6 vesicular SNARE protein)
- ZDHHC6 (zDHHC palmitoyltransferase 6)
- ZNF586 (zinc finger protein 586)

Gene set: CPC014 PHH 24H-BRD-A84327315-10.0
